# Signature Cord Sod1 G86R GSE106364 1

Organism: Mus musculus
Source: Enrichr library RNAseq Automatic GEO Signatures Mouse
Set type: genes differentially expressed between conditions of a GEO RNA-seq study

Up-regulated or higher (250):
1700024J04Rik, 9930111J21Rik1, Abca1, Abca9, Abcc3, Abi3, Adamts5, Add3, Angpt1, Anxa2, Anxa3, Apobr, Apoo-ps, Aqp4, Arhgdib, Arhgef26, Arl11, Arpc1b, Dok1, Aspg, Axl, Baz1a, Bcl3, Bhlhe40, Bin2,
C1qa, C1qb, C1qc, C1ra, Calca, Calcb, Capn3, Casp8, Ccr5, Cd151, Cd180, Cd274, Cd33, Cd34, Cd48, Cd52, Cd53, Cd68, Cd84, Cfh, Chl1, Clec5a, Clic1, Csf1r, Csf3r,
Ctsc, Ctsd, Ctsh, Ctss, Ctsz, Cx3cr1, Cyba, Cyp1b1, Cyth4, Dock2, Dock8, Ecm2, Edem1, Egr2, Ehd2, Eif2ak2, Entpd1, Erap1, Erbin, Fcgr1, Fcgr2b, Fcgr3, Fermt3, Fmnl3, Fosl1,
Fxyd5, Gask1b, Gbp10, Gbp7, Gcnt2, Gfra1, Glipr1, Gm8566, Gm9923, Gna14, Golm1, Gpam, Gpr35, Gpr84, Grn, Gsdmd, Gusb, Gvin3, Gvin4, H2-T24, Hacd4, Hcar2, Hcls1, Hexb, Hpgd,
Hpgds, Hvcn1, I830077J02Rik, Ifi209, Ifngr1, Ikzf1, Il10ra, Il13ra1, Il1a, Il2rg, Il4ra, Inpp5d, Irf8, Itga7, Itgam, Itgb1, Itgb2, Itih2, Itpripl2, Junb, Elk3, Kctd12, Kif2c, Klhl6, Lair1,
Laptm5, Lgals3bp, Lgals9, Limd2, Lpxn, Ltbr, Ly86, Lyn, Man2b1, Mdfic, Mef2c, Hgf, Milr1, Mpeg1, Mrc1, Msn, Mustn1, Myh9, Mylk, Myo1c, Myo1f, Naalad2, Naip2, Naip5, Ncf2,
Nckap1l, Ndst1, Nes, Npl, Npnt, Tec, Nrcam, Olfml3, Osmr, Pakap, Palld, Pappa, Parp12, Parp14, Parp3, Pde3b, Pdlim5, Piezo1, Pik3ap1, Pik3cg, Plcb2, Plce1, Pld4, Plek, Plekha4,
Plscr2, Plxnd1, Pon3, Ppp1r18, Prkcd, Ptafr, Ptbp3, Ptgfrn, Ptpn6, Ptprc, Ret, Rigi, RP23-145I16.3, Runx1, Samd9l, Samsn1, Selplg, Serpina3g, Serping1, Sgpl1, Spp1, Siglech, Slamf9, Slc14a1, Slc15a3,
Slc1a4, Slc23a2, Slc7a7, Slc7a8, Slco2b1, Slfn5, Sod1, Spi1, Sprr1a, Srgn, St8sia6, Stab1, Stat1, Stat3, Stat6, Stra6l, Stx11, Styxl2, Sulf1, Tagln, Tagln2, Tapbp, Tes, Tgfb1, Tgfbr1,
Tgfbr2, Thbs2, Tifa, Tifab, Tlr1, Tmem106a, Tmem176a, Tnfrsf1b, Tnfsf8, Tns4, Trem2, Trim12c, Trim25, Trim30a, Trim56, Tyrobp, Ugt1a6b, Vav1, Vcam1, Vgf, Vsir, Vwa5a, Wfs1, Wwtr1, Zfp36l2

Down-regulated or lower (250):
1700008O03Rik, 2310022B05Rik, 4930432E11Rik, Abca4, Abcd3, Abhd14a, Abhd14b, Abitram, Acss2, Adamts2, Agbl4, Agpat4, Ahi1, Aif1l, Aldh9a1, Alg14, Alms1-ps1, Ankub1, Apela, Hap1, Apln, Appl2, Arhgap29, Arhgdig, Arln,
Arsj, Asb16, Atg4d, Atg9b, AW551984, Bag2, Baiap3, Bcan, Bcar3, Btbd17, Btc, C2cd4c, Ca14, Cacnb1, Cadps2, Camk2d, Card10, Cbr1, Ccdc106, Ccdc159, Ccdc74a, Cdk18, Cdk2ap1, Cdkl2, Celf3,
Celf6, Cfap119, Cfap161, Cfap97d2, Cgn, Cib2, Cldn10, Clic6, Cnn3, Cntfr, Col2a1, Crhr2, Ctsk, Ctxn1, D430019H16Rik, Depdc7, Dgkk, Dhcr7, Dlec1, Dmp1, Dnaaf11, Dnah1, Dnttip2, Doc2a, Doc2b,
Dpy19l1, Dpyd, Dusp15, Dzip1, Ece2, Efcab10, Egfl6, Eml1, Entpd5, Epn2, Erbb3, F3, Fam131c, Fbxl2, Fcho1, Fdps, Fkbp1b, Fn3k, Fnbp1l, Fxyd6, Gabrq, Gamt, Gclm, Gjc3, Glrx2,
Gm10297, Gm20715, Gm28042, Gm28437, Gm4204, Gm5819, Gng8, Gpatch4, Gpr176, Gprasp2, Grm8, Gstm7, Gstt3, Ngb, H2bc21, Hdac11, Hebp2, Hpcal1, Hpcal4, Il18, Ipo8, Josd2, Jph4, Kcnc4, Kif6,
Kirrel2, Klf1, Lctl, Ldoc1, Lgr6, Lrrc23, Mal2, Mettl14, Mettl26, Mfsd8, Mro, Mroh7, Mthfsd, Mtrnr2l7, Myh6, Myo15a, Nccrp1, Ndst3, Ndst4, Ndufab1, Nell1, Nipsnap1, Nkd1, Nme3, Npy5r,
Nr5a2, Nrsn1, Nrsn2, Nsdhl, Nudt17, Nxph4, Omp, Or10ad1, Or51ab3, P4htm, Pank1, Pank4, Pcbd1, Pcp4, Pde5a, Pdf, Piga, Pim2, Pkd1l2, Pkd2l1, Pkhd1l1, Plekhh1, Pnck, Pnma2, Pnma3,
Pnma8a, Pnpla3, Polb, Prkag2, Prss12, Psd2, Ptbp2, Rab26, Rab36, Rab37, Rab3b, Rac3, Rasgrp2, Rbpjl, Rhot2, Rmc1, Rmnd1, Rnf112, Rpp25, Rpp40, Rps12-ps9, Rspo1, Rtl8c, Rwdd3, Cabp1,
Sec24d, Shtn1, Slc25a27, Slc27a2, Slc34a3, Slc4a9, Slc7a10, Smim10l2a, Smyd5, Snx32, Acat2, Sp7, Spata31f1d, Spint2, Stau2, Stk16, Stk32c, Stx1a, Syn2, Syngr3, Synpo2, Syt16, Syt17, Tbc1d22b, Tceal5,
Tesc, Timm9, Tlcd1, Tlcd4, Tm7sf2, Tmem275, Tmem63a, Tmem91, Tmprss5, Tram1l1, Ttc39a, Uchl1, Ugt8a, Usp11, Usp53, Vat1l, Vwa5b1, Wrap73, Zcchc12, Zcchc18, Zdhhc14, Zdhhc15, Zfp566, Zfp92, Zfp964

Study: GSE106364
